Organism: Mus musculus
Source: Enrichr library RNAseq Automatic GEO Signatures Mouse
Set type: genes differentially expressed between conditions of a GEO RNA-seq study

Up-regulated or higher (250):
Pik3r3 Dnaja4 Tyro3 Hspa12a Hif1a Esm1 Map1b Cfap69 Epha7 Fbxl16 Wdr54 Tspan12 Ncam1 Pde3b Mpped2 Bahd1 Elovl2 Slc27a2 Zfp354a Lrp3 Nova1 Spats2 Gcat Dsg2 Nsg1
Rundc3a Gkap1 Plch1 Ryk Bex1 Nudt11 Ric3 Lix1l Igsf9b Plag1 Zfta Hspb8 Pkdrej Dcbld2 Cadm3 Mpdz Wtip Efemp2 B4galt2 Jph1 Chl1 Eml6 Entpd2 Fam169a Dsp
Pdzd4 Apob Mapk8ip1 Shisa7 Usp31 Nr3c2 Trim32 Ctnna1 Cldn7 Evl Lin28b Tmem184c L3hypdh Rtn1 Inppl1 Tns1 Nkain1 Pde8a Vstm5 Aplp1 Lgr4 Hnf4a Ranbp17 Lrp11 Rhbdf1
Fmn2 Armh4 Adamts20 Ppp4r4 Pygo1 Hmga2 Mpzl2 Peak1 Obsl1 2810025M15Rik Obscn Me1 Adamts9 Nxph1 Gpr63 Ccdc136 Necab1 Smarca1 Dtnbp1 Shtn1 Lrrn3 Cdon Eml5 Homer1 Macrod2
Jazf1 Dmxl2 Podxl Aif1l Fam135a Arxes1 Dock3 Pwwp3b Tox3 Nefh Syt9 Arxes2 Greb1 Spats2l Meis3 Akap1 Igf2r Magi3 Bmpr1a Pkd1l3 Plekha8 Ntng2 Trpv4 Nrbp2 Tceal3
Slc24a2 Nova2 Nr6a1 Mid2 Mpl Pex6 Bdh1 Chn1 Dcbld1 Tstd3 Emid1 Spock2 Nid2 Ltbp4 Cd37 Nes Podxl2 Lamc1 Inha Maneal Fam237b Khdrbs3 Slc6a15 Zfp318 Bex2
Icos Kif21a Septin10 Dpysl3 Rims3 Ddr1 Fndc4 Nrk Golm2 Snrpn Slc17a7 Stk39 Tdrkh Unc13b Gdap1 Ndn Dsc2 Fbln1 Zswim5 Eid2 Scara3 Atf7ip2 Rps6ka6 Jam3 Phf21b
Peli2 Dip2c Ptpdc1 Gpm6b Epb41l5 Neo1 Eda Cenpv Gphn Rab11fip3 Golm1 Gm38393 Ccsap Lrig3 Pdgfrb Slc36a4 Slc4a3 Nectin3 Chchd7 Cep112 Snx25 Mlf1 Unc5a Tpbg Zdhhc2
Rasal2 Pbx3 Sh3yl1 Ppm1e Rab23 Faxc Mab21l2 Epha4 Map2 Zfyve9 Lrfn3 Lmbr1 Hcn3 Fhod3 Auts2 Zfp711 Ednra Degs2 Tacc2 Ninl Gli3 Echdc2 Macroh2a2 Tmeff1 Clip4
Tln2 Pclo Cnnm1 Pkp2 Stard13 Hsf4 Cnn3 Clstn1 Pawr Svep1 Lmtk3 Hectd2 Shisa2 Syt3 Ca11 BC034090 Rab15 Wdr35 Fzd2 Syt14 Ubtd2 Pcdh7 Bex4 Rtkn Phlpp1

Down-regulated or lower (250):
1810030O07Rik, 3110001I22RIK, Acox1, Acy3, Agmo, AI854703, Aim2, Ajuba, Aldh1a1, Alg5, Amot, Angptl2, Ankle2, Anxa5, Anxa9, Apol9b, Arhgap28, Arhgef15, Atg16l2, Atg9b, Atp6v0a2, Atp8b5, Bace1, BC064078, Bpnt2,
Btnl9, C1qtnf6, C1ra, C7, Capg, Casp12, Cavin2, Cbx4, Cbx8, Cc2d2a, Ccl19-ps4, Ccl9, Cd24a, Cd300a, Cd302, Cd53, Cd63, Cd68, Cd74, Cd84, Cd9, Cdc14a, Cdc42, Cdcp1, Cep43,
Cfp, Chmp5, Ciita, Clec1a, Clec2i, Clp1, Clstn3, Cpne2, Cpsf2, Cttn, Cxcl16, Cxcr4, Deptor, Dnajc10, Dnase1l2, Dnd1, Doc2g, Ech1, Echdc3, Ecm1, Enpp4, Eps8, Erlin2, Fbp1, Fbxo33,
Ffar2, Fut8, Fyb1, Galnt6, Gbp3, Gcnt1, Gdpd3, Gfpt1, Gk, Glb1, Glipr1, Gm10384, Gm12185, GM20425, Gm973, Gmip, Gng12, Gnpda1, Gpc3, Gpsm3, Gramd2b, Grap, Grpel2, Gstm2, Gvin-ps4,
H2-Aa, H2-Ab1, H2-DMb1, H2-Eb1, H2-Eb2, Heatr5a, Hip1, Hoxb2, Hoxb3, Hoxb4, Hoxb5, Hpse, Hsd3b7, Icosl, Ifngr2, Igf2bp2, Il22ra2, Il27, Il31ra, Il3ra, Irf6, Itga6, Ivns1abp, Khk, Krt18,
Krt80, Lcp2, Leprot, Loxl3, Lpar2, Lpxn, Mapk1ip1l, Marcks, Mat2b, Matk, Mbnl1, Mcfd2, Med22, Meiosin, Hgf, Mical2, Mmgt1, Ms4a6c, mt-Nd3, Myl12b, Nab2, Ncoa4, Ndrg2, Nemf, Tec,
Nt5c3, Or10x4, Ormdl3, P2rx4, Padi4, Pank1, Patl2, Pbld2, Pcyox1, Pcyt1b, Pde12, Pde9a, Pdk3, Phospho2, Pi4k2b, Plagl2, Plin3, Plscr2, Pnp2, Pon3, Prcp, Psma8, Qars1, Rab19, Rab27b,
Rab2a, Rac1, Rad17, Rbm12b1, Rmp64, Rnf41, Rogdi, Rufy1, Rusc2, Sbds, Sec14l2, Sesn2, Sgpl1, Sh2b3, Sh3pxd2b, Slamf1, Slc18a2, Slc30a7, Slc38a6, Slco2a1, Slco4a1, Slfn9, Smim40-ps, Snx31, Sox18,
Sox6, Spsb2, St14, St6gal1, Stat1, Rp2, Stx7, Stxbp2, Susd2, Suz12, Swap70, Synpo, Tacstd2, Tagap, Tax1bp1, Tcirg1, Tfec, Tgoln1, Tie1, Tifa, Tlr12, Tlr4, Tmed7, Tmem102, Tmem167,
Tmem168, Tmem59, Tnfrsf1a, Tnks, Tob2, Tor3a, Tpm4, Tpst1, Traf4, Trf, Trmt1l, Tstd2, Ttc9c, Ube2l6, Ube3c, Vamp8, Veph1, Vps33b, Vps35, Zfp110, Zfp111, Zfp120, Zfp24, Zfp597, Zfp984

Gene set: Jarid2 Acting Polycomb Repressive GSE60808 2
Study: GSE60808
